Gene set: 3-hydroxy-DL-kynurenine-5276
Species: Homo sapiens
Database: Harmonizome dataset CMAP Signatures of Differentially Expressed Genes for Small Molecules
Set type: small molecule perturbation
Association: gene-small molecule associations by differential expression of gene following small molecule perturbation
Measurement: gene expression by microarray

Increased expression (99):
ACTN1, ADCK2, AHSP, AKAP8L, ARHGEF12, BAX, BCL7A, BST2, CALML5, CAMK2B, CARTPT, CD3D, CD52, CHRNB2, COBLL1, COL1A1, CRMP1, CUEDC1, DDX60, DIO2, DLC1, EFNB3, F2RL2, FMO5, FRMD4A,
GGT1, GPR137, GPR143, GREB1, GTF2F1, H1-3, H4C3, HCG4, HMOX1, IFI27, IFI35, IFI6, IFIT1, IFITM1, IRF2BP1, ISG15, ITGA3, JUN, KAT6A, KHSRP, KLF13, MED25, MEF2D, MID1, NFATC1,
NFKBIL1, NHERF2, NME5, NPM3, NYNRIN, OAS1, PADI3, PBX2, PDGFA, PHF20L1, PIK3R1, PIP5K1A, PLAT, PPP1R10, PRKAB2, PVT1, RABGAP1L, RBM5, REEP2, REST, RUNX1, SCAPER, SCN5A, SDC3, SF1,
SFRP4, SH3BP2, SLC1A2, SLC1A4, SLC1A7, SLC35E2A, SLC66A1, SMG7, SP100, STK24, TBC1D2, TBR1, TCF7L2, TNPO2, TPSG1, TRD, TSBP1, UNC119, USP2, VAPB, ZFHX2, ZFP36L2, ZNF124, ZSWIM1

Decreased expression (97):
- OR12D2 (olfactory receptor family 12 subfamily D member 2)
- OVOL1 (ovo like transcriptional repressor 1)
- CAMK4 (calcium/calmodulin dependent protein kinase IV)
- MYOZ3 (myozenin 3)
- ATF3 (activating transcription factor 3)
- GINS4 (GINS complex subunit 4)
- PRR4 (proline rich 4)
- TRMT44 (tRNA methyltransferase 44 homolog)
- SLC9A5 (solute carrier family 9 member A5)
- GALNT12 (polypeptide N-acetylgalactosaminyltransferase 12)
- ABHD18 (abhydrolase domain containing 18)
- KPNA5 (karyopherin subunit alpha 5)
- NOS1AP (nitric oxide synthase 1 adaptor protein)
- ERN2 (endoplasmic reticulum to nucleus signaling 2)
- SECTM1 (secreted and transmembrane 1)
- GCNT1 (glucosaminyl (N-acetyl) transferase 1)
- SCGB2A2 (secretoglobin family 2A member 2)
- H4C5 (H4 clustered histone 5)
- DNAH17 (dynein axonemal heavy chain 17)
- RNF39 (ring finger protein 39)
- LGALS4 (galectin 4)
- BTF3P11 (basic transcription factor 3 pseudogene 11)
- CLCN6 (Cl-/H+ antiporter 6)
- MTCP1 (mature T cell proliferation 1)
- TMPRSS3 (transmembrane serine protease 3)
- SP140L (SP140 like nuclear body protein)
- FRMD1 (FERM domain containing 1)
- PREX2 (phosphatidylinositol-3,4,5-trisphosphate dependent Rac exchange factor 2)
- OR2B6 (olfactory receptor family 2 subfamily B member 6)
- OSMR (oncostatin M receptor)
- VIM (vimentin)
- BBC3 (BCL2 binding component 3)
- VLDLR (very low density lipoprotein receptor)
- CLCF1 (cardiotrophin like cytokine factor 1)
- CHRNA9 (cholinergic receptor nicotinic alpha 9 subunit)
- CRY2 (cryptochrome circadian regulator 2)
- TRAIP (TRAF interacting protein)
- PADI1 (peptidyl arginine deiminase 1)
- RHOBTB2 (Rho related BTB domain containing 2)
- UBQLN4 (ubiquilin 4)
- ERCC4 (ERCC excision repair 4, endonuclease catalytic subunit)
- H4C4 (H4 clustered histone 4)
- PRRG4 (proline rich and Gla domain 4)
- GSTP1 (glutathione S-transferase pi 1)
- GPR27 (G protein-coupled receptor 27)
- ZNF484 (zinc finger protein 484)
- PIPOX (pipecolic acid and sarcosine oxidase)
- SAYSD1 (SAYSVFN motif domain containing 1)
- RALGPS2 (Ral GEF with PH domain and SH3 binding motif 2)
- TYRP1 (tyrosinase related protein 1)
- RASSF2 (Ras association domain family member 2)
- GPR19 (G protein-coupled receptor 19)
- HAMP (hepcidin antimicrobial peptide)
- ADTRP (androgen dependent TFPI regulating protein)
- CIDEC (cell death inducing DFFA like effector c)
- TNFSF18 (TNF superfamily member 18)
- FGD1 (FYVE, RhoGEF and PH domain containing 1)
- PCDHA5 (protocadherin alpha 5)
- CATSPERZ (catsper channel auxiliary subunit zeta)
- TEP1 (telomerase associated protein 1)
- PCDHB13 (protocadherin beta 13)
- DNM3 (dynamin 3)
- ZNF480 (zinc finger protein 480)
- RLN1 (relaxin 1)
- CEP295 (centrosomal protein 295)
- GSTM2 (glutathione S-transferase mu 2)
- ZNF747 (zinc finger protein 747)
- GRB7 (growth factor receptor bound protein 7)
- KLHL25 (kelch like family member 25)
- MAPKBP1 (mitogen-activated protein kinase binding protein 1)
- RGS2 (regulator of G protein signaling 2)
- ZNF862 (zinc finger protein 862)
- S100A9 (S100 calcium binding protein A9)
- GNG4 (G protein subunit gamma 4)
- STRN (striatin)
- PIGN (phosphatidylinositol glycan anchor biosynthesis class N)
- HLA-DMA (major histocompatibility complex, class II, DM alpha)
- RNF125 (ring finger protein 125)
- PRSS53 (serine protease 53)
- CYP17A1 (cytochrome P450 family 17 subfamily A member 1)
- TRMT2B (tRNA methyltransferase 2B)
- SUZ12P1 (SUZ12 pseudogene 1)
- GUSBP3 (GUSB pseudogene 3)
- H3C8 (H3 clustered histone 8)
- FLCN (folliculin)
- ZNF652 (zinc finger protein 652)
- XRCC2 (X-ray repair cross complementing 2)
- LIN7A (lin-7 cell polarity scaffold A)
- LRRC37A3 (leucine rich repeat containing 37 member A3)
- ABHD17B (abhydrolase domain containing 17B, depalmitoylase)
- OVGP1 (oviductal glycoprotein 1)
- ARHGEF17 (Rho guanine nucleotide exchange factor 17)
- RAB3D (RAB3D, member RAS oncogene family)
- GUCY1A2 (guanylate cyclase 1 soluble subunit alpha 2)
- SPRYD7 (SPRY domain containing 7)
- SSR3 (signal sequence receptor subunit 3)
- ETNK2 (ethanolamine kinase 2)
